Organism: Homo sapiens
Source: KEA3, kinase perturbations GEO library
Content: genes that change after a single kinase is perturbed (GEO study)

Genes (258):
ABLIM1, ACSS1, ACTR3C, ADH1A, ADH1B, ADH1C, ADTRP, AHR, ALDH3A1, ALG1L9P, AOPEP, APOA1, AQP3, ARID4A, ARRDC3, AS3MT, ATOH1, ATP1B3, ATP2B4, ATP6V1B1, AXL, BAG1, BAGE, BDP1, BTG1,
C12orf75, C1orf116, CAMSAP3, CAVIN2, CCDC177, CD36, CDON, CES2, CGB5, CILK1, CLTB, CLU, CPA4, CPEB4, CREBRF, CRIP2, CT47A7, CXCL14, CYBRD1, CYP1B1, CYP4F12, CYP4F3, DDX12P, DEFA3, DEPTOR,
DGKE, DLK2, DNAJC5G, DOCK10, DSC3, DSP, DST, DUX3, DUX5, ELOVL5, EPHB6, EPM2AIP1, ERVH-4, ETNK2, FAM90A7, FGFR3, FLJ36840, FLJ44896, FLJ45950, GABRE, GAS5, GH1, GIT1, GPNMB, GPR75,
GPSM2, GPX2, GPX3, GREB1, GRK3, GSTM4, GUSBP2, H2BW4P, HAO2, HK2, HMGCR, HSD11B2, ICAM4, IFFO2, IGDCC3, IGHA1, IGKV3-20, IL17RE, IL1R1, IMPA2, INPP5A, INTS4P1, IQGAP2, ITPK1, KASH5,
KAT6B, KCNIP3, KIF27, KIR2DL3, KIR3DL2, KRT1, KRT10, KRT15, KRT4, KRTAP10-6, KRTAP5-3, KRTAP5-9, LINC00328, LMCD1, LOC100130876, LOC100131581, LOC100132005, LOC442132, LOC84214, LRIG1, LRRC37A4P, LRRN1, LY6G5B, MAOA, MAP3K12,
MIR152, MIR15A, MIR185, MIR197, MIR224, MIR23B, MIR3074, MIR32, MIR3667HG, NOTCH1, NPIPB5, NPL, NSG1, NUAK2, NXF2B, OCR1, OR2L3, OR2T34, OR4D10, OR51V1, OR52K1, OR7E125P, OR7E35P, OR7E5P, OR8G1,
PAK3, PCDHA12, PCDHA5, PCDHB10, PCDHB18P, PDCD4, PGBD1, PIK3C2B, PIK3C2G, PIR, PKD1P1, PLXNB1, POLR2J3, POTEM, PPFIBP2, PPL, PPM1L, PRDM11, PRICKLE1, PRKCE, PRODH, PRPS2, PTPN13, PTPN14, PXYLP1,
RAB11FIP2, RAB40C, RAC1, RAPGEFL1, RBM41, REXO1L1P, REXO1L2P, RGPD3, RIPK4, RNASE13, RNU1-3, ROCK1P1, ROR1, S100A7, SCARNA22, SCGB1A1, SELENBP1, SELENOP, SEMA3C, SEPT5-GP1BB, SERPINB13, SERPINB3, SESN3, SH3PXD2A, SLC2A1,
SLC2A14, SLC2A3, SLC6A17, SLC7A5, SLC9A9, SMG1, SNORA73A, SNORD115-1, SNORD115-24, SNORD115-39, SNORD115-9, SNORD1C, SNORD3D, SPATA31A1, SPDYE1, SPDYE8, SPRR3, SRGAP3, SSBP3, SSX6P, ST6GALNAC2, SULF2, SYTL5, TBC1D3B, TBC1D3F,
TBC1D4, TBX20, TCAF1, TERC, TFAP2C, TFCP2L1, TGFBR3, TIGD4, TMEM63C, TMPRSS11E, TMPRSS4, TMT1A, TNS1, TRAF1, TSHZ2, UGT2B7, UNC5B, USP17L2, USP17L6P, USP17L9P, UTRN, VAV3, VPREB3, WNK1, ZBTB42,
ZDHHC14, ZDHHC22, ZMIZ1, ZNF185, ZNF487, ZNF512B, ZNF595, ZSCAN5B

Set: ERBB2 OE HUMAN GSE37009 SAMPLE 2742
